# NOP53

Organism: Homo sapiens
Source: Harmonizome dataset CM4AI KOLF21J CRISPRi Gene Perturbation Atlas
Set type: gene perturbation
Association: gene-gene perturbation associations by differential expression of gene A following perturbation of gene B
Measurement: gene expression by RNA-seq

NOP53 ribosome biogenesis factor (NCBI Entrez Gene Database, 29997)

Increased expression (398):
VPS9D1, WDR81, HSD17B2, GDF3, EGFL8, PDIK1L, MOGAT1, SUV39H1, URM1, ZC2HC1C, ALDH1A2, SLC26A7, ZFP1, ZNF784, TBC1D12, COL28A1, STYK1, DNAJB12, TGFBR3L, GHDC, ZNF570, IKBKG, C2orf15, TLR3, FAS,
SEMA3C, FGF14, TNNC2, H2BC21, CRIPTO3, FNDC10, FBXW9, ZNF799, ZNF416, PLP2, PLA2G2A, AOX1, BANK1, INSYN2B, PPT2, RFXAP, CA10, ZNF556, VTN, BTN3A2, ABCC3, FGF22, NECAB2, MBTPS2, CSRP1,
ZSCAN22, CD5, IL4I1, SCRG1, PPP2R5B, AHNAK, GUCA1B, ANGPT4, NTRK2, PIGV, NPFF, SMOC1, CRB1, ZMAT1, GJA9, MEI4, GLRA3, ZSCAN25, RIT2, CAPN11, CDH5, ELMO3, ZNF469, KLRD1, NCF2,
PPP1R1B, SNAP25, TMEM191C, ACCS, KCNJ9, BMP8B, BMP8A, FAM90A1, ASPA, DPYD, SPOCD1, SLC30A3, AKR1C1, WNT3A, CIITA, QRICH2, BCS1L, TSC22D4, KRTAP13-4, RXFP1, GADL1, SEMA6D, CA2, SPAM1, CD1D,
TRIM14, THAP7, TRPV6, DTX3L, KCNMB1, WLS, PCDHB3, LBP, PCDHA6, ZNF442, AHNAK2, ACTA2, ZNF225, MYH3, LTB4R2, TMOD1, RIPOR1, EIF2S3B, ELOVL2, STX19, THBS3, DOK1, ASB8, PIRT, GCK,
ANO7, IQUB, FOXN4, ODAD1, LOC112694756, LOC122539214, SPDYE21, SMIM43, SPDYE12, LINC02798, SPMIP8, KIF1C-AS1, SPICP3, TNS1-AS1, H4C13, CFAP161, VEGFD, HJV, SLC66A1, RIPOR3, PLAAT5, NALF2, TEKTIP1, MPIG6B, PRH1-TAS2R14,
MAP1LC3A, ATP12A, CYP3A7, ACP5, TACSTD2, CCDC92, FAM171A2, OVOL3, PIK3AP1, LRRC8C, CATSPER4, PCDHB11, APC2, SLC25A10, COX6B2, IRF8, NAGPA, C3orf80, ARHGAP9, PDE1A, AMY2B, C1QTNF6, HCFC2, ZNF350, PYROXD2,
SLC41A2, CSF1, CDKL4, GATA4, ZNF267, PMP22, MMD2, SLC12A1, SPDYC, TCF23, PRR4, ATP2B2, TACR2, SAA4, PLEK2, LY6K, DEFB134, UBQLNL, LYG2, GRK5, PRSS3, TBC1D10B, EVA1A, HSPA1L, LRRIQ3,
RARB, INHA, HMGCS2, KCNF1, GABRR2, RANBP3L, KCTD21, CCDC22, CRHR2, GPR18, CST6, ZFAND2A, CYP4Z1, PSORS1C1, IFI16, ZNF823, PTGDR, IFIH1, PRSS50, CMTM2, GABRP, ZHX1, BAIAP2, NACA2, MATN1,
ARHGAP24, NOG, ZNF703, SLC14A1, ALOXE3, RUMY3, IGSF10, KCTD17, PAQR9, ADGRL4, C19orf18, EXD3, KCNA3, PCDHAC1, TBKBP1, FAM151B, SAMSN1, MAP1A, PLA2G5, TTC29, SMPD4, GSDMA, NR1D1, MOG, GPR68,
PEX11G, ISL1, SCARF1, SIAH2, PLA1A, GTF2A1L, PTH2R, CHRNA4, BEAN1, GADD45G, APOBEC2, IGSF6, BBOX1, KBTBD8, GDPD3, IFFO1, PDGFC, RPGRIP1, SIDT1, FSTL3, WAS, ALG10, UPP2, SPON2, PYGM,
ADAM28, IKZF3, ZNF774, CYP27B1, PPP1R3C, TMC1, PADI2, SLC10A4, SLC10A3, NRSN1, ALDH1A3, SAXO2, ICAM1, CREB5, DGKG, KLHL26, ARID5A, ANKRD42, EPHB6, SOX30, SULT6B1, RASSF5, GNRH1, CUBN, CACNA2D4,
LRRIQ4, TESK1, SHE, CRIP2, ZNF324, SLC8A2, COQ2, SLC44A4, AGBL1, FOXP3, INPP5J, CDK15, ARGFX, COLQ, CRYGS, HEPHL1, MYCBPAP, MN1, ASL, BORCS7, NOTCH3, H2AC20, JAZF1, SLC9B1, TBL2,
SYT11, HRAS, ZNF28, ITGA3, IRAK1, KCNE3, PCDH15, C1orf167, C5orf34, LRRC8A, LPCAT1, WWC2, COMMD1, KNTC1, CDH2, TPCN2, NOL6, LIX1L, SPAG16, NEXN, CLDN20, C3orf38, GABARAP, KIFC3, VIPAS39,
PTGFRN, ADCY2, SLC26A6, MTOR, IPMK, MKKS, CDCP1, CBY1, CGN, ARPC5, ITFG1, LIMK1, PPP6R2, RASSF8, LPCAT4, INVS, RAD51B, FMN1, HEBP1, VAV3, ADSL, EIF4ENIF1, CHST9, PEX14, STON1,
ARHGEF9, NAPG, PSMD5, WWP2, AP5M1, ZNF805, GRPEL1, MAGI1, LRRC9, IFT52, UBE4A, SNX24, CSNK1E, DHX16, EPG5, CCN1, ANOS1, CDH8, UNK, PDCD6IP, PIN4, SUPT6H, WASL

Decreased expression (210):
ANKRD13D, FIZ1, IFI27L1, BDNF, CC2D1A, ITPKB, SMIM1, ARHGAP39, SPDYE5, AJAP1, BBS2, RTN4RL2, PEX5, CSTF1, PRSS16, TM7SF2, ZC3H10, CALCRL, SEMG1, PCED1A, RASAL1, CREB3L4, CHN2, OMG, BMI1,
ADAMTS14, TOLLIP, RIOK2, TOR1B, ZNF16, CRYL1, FABP7, REPS2, GSTM3, THAP8, THAP3, EHD2, LEFTY2, SPNS1, HMGN2, GRM3, TECTA, CENPQ, ATP6V0E2, RNF139, HRH3, DAAM2, RPGR, CD4, ECEL1,
NRK, WDR17, ZNF653, DOCK10, BEND6, RPP25L, SAPCD2, KCTD18, PGCKA1, ATP23, CTSH, CHST10, METAP2, TTC12, FJX1, WFS1, PNPLA6, FAM20C, RTN1, SPATA2, PRAF2, DRC11, GRIP2, MRFAP1, CPE,
GABPB2, CGGBP1, IFT81, HACE1, RPL41, VAMP3, ID3, ELOF1, CENPU, TMEM186, TRIM5, WAPL, FUBP3, TM9SF2, ANKRD34B, ANKS3, DHRS12, BIN3, ITGA1, DDHD2, OMD, CAPZB, LAMC3, TRPC4, ZFAT,
EEF2, RPL7A, TLL2, TP53I13, TCHP, TAF4B, C2CD3, HNRNPA3, CD9, LRRFIP1, CALB1, RPL27A, ZNF830, CFL1, SNRPN, COQ5, RPL23, FAM114A1, NHP2, SNRNP70, PSMC1, CHST14, FAM241B, UNC5B, ST3GAL4,
CNIH2, ECM2, PCSK9, ZNF226, LRRC34, TMEM242, NBPF12, SIRT7, B3GNT5, BIVM, CDK5, CLCN7, POMT2, URGCP, SPOPL, ZRANB3, FUNDC2, PRTFDC1, DHODH, TRMU, HNRNPM, CSE1L, RAC3, CKAP4, OPHN1,
NEDD8, ZGPAT, CNBD1, SEC22C, ZBTB14, DGAT2, ALKBH8, NEIL3, NOX4, SPAG4, CYTH2, TMBIM1, H2BC11, MAPK3, C8orf34, ASPHD1, SPPL2B, ZBTB33, CYB5R1, ATG4D, ABI3BP, TUT1, WDR55, ANKEF1, ZNF878,
VPS18, PPP1R1C, RPL5, SDF2L1, NUDC, CAMLG, PI4KB, TNFRSF12A, STEEP1, RILPL2, GUF1, RSPO4, RTL6, TEDC2, PHF19, ABCB8, RAB15, PPL, MPP1, FRMD3, MRPL44, GOLGA1, SLC37A4, EPM2A, TOP1,
PLAAT3, GNPAT, MICB, RPL37, CDCA7L, NOP10, COX7B, ADAMTS19, TMEM200A, NAA35
